Set: TP53BP2
Organism: Homo sapiens
Source: Harmonizome dataset CM4AI KOLF21J CRISPRi Gene Perturbation Atlas
Set type: gene perturbation
Association: gene-gene perturbation associations by differential expression of gene A following perturbation of gene B
Measurement: gene expression by RNA-seq
tumor protein p53 binding protein 2. This gene encodes a member of the ASPP (apoptosis-stimulating protein of p53) family of p53 interacting proteins. The protein contains four ankyrin repeats and an SH3 domain involved in protein-protein interactions. It is localized to the perinuclear region of the cytoplasm, and regulates apoptosis and cell growth through interactions with other regulatory molecules including members of the p53 family. Multiple transcript variants encoding different isoforms have been found for this gene. [provided by RefSeq, Jul 2008] (NCBI Entrez Gene Database, 7159)

Increased expression (227):
VIT, SDR9C7, SPINK6, PPBP, TXNDC8, TRIM15, DNASE1L2, CD160, CASP4, TBX15, DRICH1, USP26, CD6, HLF, PCDHB11, PTPRQ, RHOXF2, PCDHA3, COX7C, OR2A1, SYCP2, KLHL32, CFHR2, XPNPEP2, OR10A4,
OSR2, LRRC55, CPB2, OR6A2, OR2B6, TRPC5OS, PRDM12, SLC39A12, CRYAA, MPP4, OIT3, HES2, FBXW8, OR1L8, CACNG1, PAX3, GDNF, MORN3, LBP, SSTR3, TNFSF10, SLC23A3, TRIM72, TCAF2, CXCL2,
TDO2, MAGEB2, LOC112267897, TENT5C, LOC122539214, CARD19, PNMA8B, NECTIN4, GBP4, CCER2, RIPK4, GPR35, LDB2, GK3, GARIN5A, RNF227, ZC3H11C, TBC1D3I, ADAMTSL4-AS2, LY6L, EZHIP, PEAK3, TMEM225B, TEX46, GARIN4,
CCNP, OR2T8, FRG2C, FMO1, ALG10B, SBSN, CCR4, SPDYC, KCNT1, MIA, TPTE, NPNT, ZIC4, MEOX1, TIMD4, LRRC70, GPR83, SMLR1, TBC1D3L, RSPH4A, NHLH1, SAG, SAMD9L, ATP4B, CSAG3,
HNF1B, GDF7, CLIP4, SCGB1A1, THTPA, FAM50A, HHLA2, CLRN1, GCOM1, PLET1, CD52, NPHS2, CBX5, HSD17B1, P2RY13, EXTL1, C18orf63, KCNA6, RORA, CLP1, CLPB, APOD, RPA4, NACA2, FNDC1,
CCL20, TMEM132B, GNA15, KCNK3, NUP155, IL40, SMYD1, HMGB4, ORM2, LY6G6D, MYADML2, LMAN1L, ESPNL, CASQ1, LAMB3, CLEC18B, TTC24, SMPD1, TMPPE, SEL1L2, FANCC, KLK15, ZFP92, IL9R, LY96,
ITGB2, CD200R1, ANKRD53, SCNN1B, GDPD3, B4GALNT1, TP63, CFH, TSPAN32, STEAP4, KIF12, TNMD, MMP10, MMP15, ANGPTL5, TRAF3IP3, SPDYE2B, MAPK8IP2, CD84, TRPM7, TMEM86A, ZC3H11B, PITX3, GAD2, NWD1,
PNLDC1, FAM9C, TLDC2, PRSS22, HRG, HSPE1, FXYD3, LYPD5, CD3D, AQP1, TBC1D28, POTEF, POTEJ, ROM1, CMPK2, ABCA12, LIMS2, STAP1, TMIGD3, ACSM4, ANKRD62, FUT5, MMP3, RNF222, NDOR1,
PIGM, PKNOX1, GSK3B, UPK3A, GNRH1, ZNF324B, NT5E, MROH6, PACSIN2, FOXK1, ATP5F1A, CGN, PTTG1IP, ERRFI1, NUP37, PPP1R26, ZSCAN25, ZBTB49, DCP1B, TSPAN6, ZFYVE19, PBX2, MYO1B, LIN28B, GMPS,
MAGOH, EYS

Decreased expression (90):
- TNS1-AS1 (TNS1 antisense RNA 1)
- FIGNL1 (fidgetin like 1)
- MUC1 (mucin 1, cell surface associated)
- GABRA2 (gamma-aminobutyric acid type A receptor subunit alpha2)
- SSTR2 (somatostatin receptor 2)
- RFPL2 (ret finger protein like 2)
- CXCL1 (C-X-C motif chemokine ligand 1)
- C1orf146 (chromosome 1 open reading frame 146)
- KIF23 (kinesin family member 23)
- SULT6B1 (sulfotransferase family 6B member 1)
- ATP1A4 (ATPase Na+/K+ transporting subunit alpha 4)
- ETV2 (ETS variant transcription factor 2)
- CNDP1 (carnosine dipeptidase 1)
- PANO1 (proapoptotic nucleolar protein 1)
- PRSS27 (serine protease 27)
- NDUFS3 (NADH:ubiquinone oxidoreductase core subunit S3)
- DDX43 (DEAD-box helicase 43)
- TMEM233 (transmembrane protein 233)
- MINAR1 (membrane integral NOTCH2 associated receptor 1)
- BGN (biglycan)
- GPX2 (glutathione peroxidase 2)
- ZNF223 (zinc finger protein 223)
- KRT86 (keratin 86)
- GCA (grancalcin)
- XKR4 (XK related 4)
- ATP6V1G2 (ATPase H+ transporting V1 subunit G2)
- DAD1 (defender against cell death 1)
- GPR85 (G protein-coupled receptor 85)
- ZNF862 (zinc finger protein 862)
- OVOL1 (ovo like transcriptional repressor 1)
- SCN7A (sodium voltage-gated channel alpha subunit 7)
- ZNF778 (zinc finger protein 778)
- PSTPIP1 (proline-serine-threonine phosphatase interacting protein 1)
- COPB1 (coat protein complex I subunit beta 1)
- NTNG2 (netrin G2)
- RASL11A (RAS like family 11 member A)
- COL18A1 (collagen type XVIII alpha 1 chain)
- OBSL1 (obscurin like cytoskeletal adaptor 1)
- NAALADL1 (N-acetylated alpha-linked acidic dipeptidase like 1)
- IL1A (interleukin 1 alpha)
- C3orf18 (chromosome 3 open reading frame 18)
- CLEC4C (C-type lectin domain family 4 member C)
- FBXL22 (F-box and leucine rich repeat protein 22)
- RRP1 (ribosomal RNA processing 1)
- PLAC1 (placenta associated 1)
- TP53BP2 (tumor protein p53 binding protein 2)
- CNRIP1 (cannabinoid receptor interacting protein 1)
- SCN3B (sodium voltage-gated channel beta subunit 3)
- GART (phosphoribosylglycinamide formyltransferase, phosphoribosylglycinamide synthetase, phosphoribosylaminoimidazole synthetase)
- CD27 (CD27 molecule)
- NAP1L5 (nucleosome assembly protein 1 like 5)
- ANKRD13B (ankyrin repeat domain 13B)
- C2orf81 (chromosome 2 open reading frame 81)
- PRSS51 (serine protease 51)
- SAMD4B (sterile alpha motif domain containing 4B)
- CALB2 (calbindin 2)
- SYT6 (synaptotagmin 6)
- KCTD19 (potassium channel tetramerization domain containing 19)
- API5 (apoptosis inhibitor 5)
- CAV1 (caveolin 1)
- CGAS (cyclic GMP-AMP synthase)
- PPP1R37 (protein phosphatase 1 regulatory subunit 37)
- MRPL49 (mitochondrial ribosomal protein L49)
- PARP9 (poly(ADP-ribose) polymerase family member 9)
- NPAS2 (neuronal PAS domain protein 2)
- C19orf73 (chromosome 19 open reading frame 73)
- COQ8B (coenzyme Q8B)
- C10orf143 (chromosome 10 open reading frame 143)
- SRSF4 (serine and arginine rich splicing factor 4)
- CDK6 (cyclin dependent kinase 6)
- WWP1 (WW domain containing E3 ubiquitin protein ligase 1)
- OSMR (oncostatin M receptor)
- HCFC2 (host cell factor C2)
- KREMEN2 (kringle containing transmembrane protein 2)
- CDK1 (cyclin dependent kinase 1)
- RCAN1 (regulator of calcineurin 1)
- ASIC2 (acid sensing ion channel subunit 2)
- RARS2 (arginyl-tRNA synthetase 2, mitochondrial)
- POMT1 (protein O-mannosyltransferase 1)
- SNX25 (sorting nexin 25)
- ADARB1 (adenosine deaminase RNA specific B1)
- EIF2B3 (eukaryotic translation initiation factor 2B subunit gamma)
- OXSM (3-oxoacyl-ACP synthase, mitochondrial)
- NKAIN2 (sodium/potassium transporting ATPase interacting 2)
- LARP7 (La ribonucleoprotein 7, transcriptional regulator)
- RHCE (Rh blood group CcEe antigens)
- LGALS1 (galectin 1)
- ZNF816 (zinc finger protein 816)
- PKNOX2 (PBX/knotted 1 homeobox 2)
- MGLL (monoglyceride lipase)
